Organism: Homo sapiens
Source: Harmonizome dataset Tahoe Therapeutics Tahoe 100M Perturbation Atlas
Set type: drug perturbation
Association: gene-drug perturbation associations by differential expression of gene following drug perturbation
Measurement: gene expression by RNA-seq

Increased expression (100):
CENPF, NPM1, TOP2A, SFPQ, MKI67, RPL3, DNAJC5, MSN, EEF1A1, GPAT3, BIRC2, HSP90AB1, RTN4, TXNRD1, EZR, KPNA4, SLC4A7, TPM3, EEF2, ANKRD36, RB1CC1, MYH9, CKAP5, ASPM, SYNCRIP,
TRA2B, BCAR3, SLK, SLC20A1, PFKL, PLEKHA4, MAT2A, KTN1, UACA, TRIP12, BCLAF1, YWHAG, PNN, ETNK1, EIF5, XPO1, F2R, SMC4, UAP1, SREK1, EIF4B, EIF3A, CDK19, CCNL1, ECPAS,
EIF4G1, WASL, ITPR3, KIF14, ARHGAP11A, TNIP1, HNRNPM, TPX2, CEP95, SNX9, PTPN12, SRSF4, POLR2B, SUPT6H, LUC7L3, CENPE, FTH1, PRP4K, DHX9, RAB27B, IL6ST, ADAM17, MCL1, PCDH1, SUPT16H,
ATP13A3, AHCTF1, WDR43, CAPRIN1, PCBP2, ACTR3, CHD4, USP21, HJURP, TOP2B, ARHGAP29, SCAF4, KLC1, DLGAP5, PUM2, KMT2E, DIAPH3, RNASE1, CEP170, HMMR, CHD1, GTF2I, ELOVL5, PPP2CA, CNOT1

Decreased expression (100):
GAPDH, VIM, TMSB10, MT2A, PTMA, HSPA5, FTL, CD44, RPL35A, TP63, NFAT5, RPS8, HSP90B1, TPT1, HLA-B, SCD, RPS19, RPL12, TMSB4X, ERO1A, RPS6, LDHA, PGK1, ACTG1, ERRFI1,
RPL37A, RPL36, TM4SF1, RPL19, LOC112694756, RPL31, GBE1, RPLP1, CADM2, RPL26, RPS23, RPS24, RPS3, PSD3, RPLP2, RPL23, SERPINE1, DLG1, SRGN, RACK1, IMMP2L, WSB1, RPS29, EIF1, RPL38,
HMGA1, RPS27A, RPL37, RPL8, RAB7A, EHBP1, RPL36A, RPS14, SLC38A2, RPL34, SEMA3A, MT1E, RPS25, RPL35, PTPRF, IFI6, RASSF8, EPHA4, RPL11, RPS13, S100A9, ZDHHC14, RPL18, DST, RPL28,
TMEM123, RPS27, GNPDA1, SMURF2, CANX, HDLBP, IFITM1, RPS21, RPLP0, RPL32, TPI1, RPS16, RPL7A, RPL5, PTP4A2, GPRC5A, RPS10, MYOF, RPS15, S100A10, EGR1, RPL27A, GNAS, RPS12, RPS5

Set: Tranilast_MIA PaCa-2
Tranilast perturbation in MIA PaCa-2 cell line (Tahoe Therapeutics)
